CPC007 PC3 6H-k784-3131-10.0
Homo sapiens, Enrichr library LINCS L1000 Chem Pert

Set type: genes differentially expressed after treatment with a drug or compound
Resource: https://clue.io/

Up-regulated or higher (104):
ABCA1, ADCY2, ADH5, AIRIM, AK2, AKAP8L, ANXA2P1, APOE, ARHGAP33, ARHGAP35, ARHGEF15, ARHGEF3, ATG9A, ATP1A1, ATP5F1D, BSPRY, C5, C6orf62, CALU, CAPN10, CAPZA2, CASP1, CAV2, CCHCR1, CCL25,
CCND1, CDC40, CDHR1, COL1A1, CRBN, CREB3L1, CRY2, CYP2W1, DDX18, DICER1, DNAI2, DTL, DTWD1, DUSP5, DVL1, EDA, EN1, EPOR, ERG, ERGIC3, ERLIN1, ESR1, FN1, FOSL2, GLRA3,
HADHA, HEBP1, HEMK1, HIGD1B, HIGD2A, HLF, HLTF, HNF4G, HNRNPM, HSP90B1, HSPH1, HTR5A, IGHM, JPT2, KBTBD2, KCNJ12, KIF5C, KRT12, LAP3, LOXL3, MELK, MPIG6B, NOSIP, NOX4, NOX5,
NR0B1, NR0B2, NREP, NRL, NUP214, NUP62, PHGDH, PHKB, PKP3, POLD4, PPM1H, PPWD1, PTK2B, RFPL2, RITA1, RPL18, SLC27A3, SMC1A, STIMATE, TAF4, TCP10L3, TM2D3, UBE2C, UBE3B, VAV3,
VWA7, WASHC3, YTHDF2, ZNF586

Down-regulated or lower (94):
ASAP3, COPB2, FGFR2, ASB1, CIAO3, KAZN, PRR7, CD84, COPZ1, GRK3, RXYLT1, DNAJB1, TMEM248, CYLC1, ZNHIT6, HAUS7, ALDH1A2, ZNF862, CNIH1, ATXN7L1, CCL5, DAXX, CCDC30, ZNF79, AKAP13,
CD47, NUS1P3, ZNHIT2, CLN3, BNIP3, MAPKAPK2, DCAF6, TSR3, CWC25, PSME2, CLEC1B, ZSCAN5A, SLC5A6, KIAA0319L, RUVBL1, CDKL5, OXCT1, LSR, GATA3, ACSBG1, EGFR, GIPC1, CLPP, SCRN1, BHLHE40,
FOXA2, DEGS1, HCN2, MTERF3, NPR1, ZSCAN12, STAT5B, CD68, MYL9, CDK10, AURKA, NR1H2, BAD, EIF4G1, ZNF783, FERMT2, RECK, BPIFA1, FLT3LG, ACAA2, KIFBP, ARF1, ALDH9A1, BDH2, RPN1,
CDC14B, FXYD6, ATP6V0E1, ALDOA, LINC01565, DPP6, CALM1, CD8B, FAM50A, BBLN, LIPA, BCAT1, AOAH, CD33, EHMT1, QTMAN, KIF14, ID4, AIMP2
